# MT-ND4

Organism: Homo sapiens
Source: CM4AI KOLF21J CRISPRi Gene Perturbation Atlas, Harmonizome

Up-regulated genes (231):
FGF10, XPA, H2AC15, SCGB3A1, H3-7, SERTM2, CALCA, ABCG4, GNG13, CIMAP2, CRX, CARNS1, DNAJC5G, HBM, FATE1, PDZRN4, CCDC27, ZNF436, CHRNB2, WDR70, ZNF777, SMCO3, CHRNG, SCGB1A1, SLC25A33,
PON3, FLVCR2, ZNF560, MUCL3, DNAH10, MRAP, LYSMD1, ZNF703, CLCA1, EDN1, EVPLL, MYBPC3, ANKMY1, TEX26, RGS21, TRPM5, PATE4, C1orf146, SULT2A1, TNS4, GUCD1, CXCL1, FAM221B, SLC26A9, OLAH,
TNFRSF18, GALNT5, CD160, FDXR, CHRFAM7A, OSR1, CYP2A7, MACROH2A2, TTC24, SYT5, GDA, C2CD4A, NKX6-1, SAA1, PTGES3, TSPAN8, ZC3H4, KLF6, EBF2, DPYSL2, FKBP1C, BANF2, NOD2, ALLC, SCRT1,
KCNN4, TAS1R3, MLN, B4GALNT2, VWA3A, HS3ST2, PHGR1, GSTA2, MFAP5, PTGFR, C20orf144, TAS2R46, LRRC15, MEX3C, TTC22, RBBP8NL, SLC6A2, ZWILCH, SCEL, MEGF10, ADGRG5, SPRING1, ACTL10, MS4A4E, C19orf44,
GGT5, TLE7, VGLL2, TNFRSF9, PRRG3, SIX6, PPEF2, NTN5, SPAAR, UCP3, TUBB1, TMEM40, SELL, CD274, GRAMD2A, ZDBF2, PNMA6F, ZMYND10, SELENOK, HTT, RGS10, OSTN, C7orf57, OR52K1, OR51B5,
TMEM217, PIK3C2G, GATA4, FAM228A, NANOS3, C9orf152, ASTL, BARHL1, LRRN4CL, SMTNL1, CREB3L3, ACOT12, PPP1R3A, H2BW1, SCN9A, ADGB, CXCL16, CAPN9, NMUR2, CFAP54, AKR1B15, AGAP2, WNT9B, LSM14B, PFKFB1,
CHRNB4, ADAM12, CCN3, GUCY1A1, SEL1L, TBC1D2, TPTE, MCMBP, DARS2, LY6G6C, TMEM191B, SLC10A6, MCOLN3, SCGN, PMP2, IL33, HGFAC, ANGPTL3, ADGRA1, KRTAP2-3, SFT2D1, GAL3ST2, STX12, ALDH1A2, FGF6,
CRTC2, CST1, LRRC32, ARMS2, MNX1, TBXAS1, SPG11, CPXM2, HGD, FOXI2, GCSAM, RS1, SLC6A18, UBL3, CPA4, C22orf31, OR11A1, PRSS55, NPPA, FCGBP, SLC5A7, LRRC3, TMEM154, H3C14, HAL,
PLA2G12B, STING1, ISL1, ABHD15, OR2AT4, MSMP, HLF, RGCC, CHI3L2, DRC4, COPZ2, MYBPHL, TEKT2, NPIPB15, CTSS, UBP1, KDM8, NUP35, TES, HRH1, RGPD1, CYP26B1, COL19A1, MAP3K19, KLHL33,
SLC17A6, ARC, COL20A1, MOB3C, DRC1, FIGLA
